Organism: Rattus norvegicus
Source: Enrichr library DrugMatrix
Set type: genes differentially expressed in rat or human cells and tissues after a compound
Resource: https://ntp.niehs.nih.gov/drugmatrix/

Up-regulated or higher (316):
Abhd14b Acaa1b Acaa2 Acadvl Acat1 Acox1 Acox2 Acp3 Acsl4 Adhfe1 Adora1 Adora3 Adra2b Adtrp Agt Alcam Amacr Ang Ap2b1 Apcs Apoa2 Apoa5 Apoe Araf Arhgef7
Asgr1 Aspg Atp5f1a Atp5f1c Atp5mc2 Atp5mf Atp5pb Atp5po Avpr1a Bckdhb Bkgd Bola1 Bsg C18h18orf32 C8b C9 Ca3 Camk1 Capn15 Ccng1 Cd14 Cd302 Cd63 Cdc42 Cdkn1a
Cdo1 Cela1 Ces1c Ces1e Cfi Ciapin1 Clic2 Clpx Cmc1 Cops4 Cops9 Cox14 Cox19 Cox7b Cp Cpd Cpn1 Cpne3 Cpq Cpt1a Cr1l Creg1 Csad Ctsc Ctsl
Cxcl1 Cyb5a Cyp17a1 Cyp2c11 Cyp2j3 Cyp3a18 Cyp3a23-3a1 Dcxr Ddc Ddx6 Dhrs1 Dmgdh Dpp4 Dpys Dram2 Echs1 Eef1b2 Egfr Eif2s1 Eif3h Emc3 Erlin1 Etf1 Ethe1 F10
Fabp7 Fahd2a Fbp1 Fbxo9 Fcgrt Fetub Fh Fkbp1a Fmc1 Fmo1 Fmo3 Ftcd Fth1 Furin Gabarap Gchfr Gda Gdf15 Ghdc Gjb1 Gls2 Glyatl2 Gnmt Grm7 Grpel1
Gsta2 Gstm1 Gstp1 Hacl1 Havcr1 Herpud1 Hexa Hibadh Higd2a Hp Hprt1 Hsbp1 Hsd17b6 Hspb3 Il6r Ilk Isoc2b Itih3 Katnbl1 Kcna2 Kcnt1 Khk Klkb1 Kmt2b Kynu
Lamp1 Lcat Ldhd Leng9 Lgals8 Lipc Lman1 LOC120101643 LOC679725 Lrp6 Luc7l2 Macrod1 Maob Marf1 Mat1a Mbl1 Mcee Mgat4b Mgst1 Mpc1 Mrpl28 Mrpl41 Mrps16 Mrps24 Mrps25
Mtarc2 Mtch2 Myd88 Naxd Naxe Ndufa3 Ndufb11 Ndufb5 Ndufb7 Ndufb8 Ndufs2 Ndufs7 Nedd8 Nit2 Nlrp6 Nob1 Npc2 Nptxr Nrbp2 Nrep Nudt4 Nupr1 Orm1 Osbpl9 Otc
P2rx2 Pabir1 Park7 Pbld1 Pck1 Pcmtd2 Pebp1 Peli1 Pfdn1 Pfdn5 Pfkfb1 Pgam1 Pgap2 Pgcka1 Pigu Pkdcc Pklr Plau Plg Polg2 Polr2i Pon1 Ppm1f Ppp1r3c Prdx2
Prdx4 Psma6 Psmb3 Ptgis Pxmp2 Pxmp4 Rab29 Rai14 Rarres2 Rbbp7 Rbis Rbm25l1 Rcl1 Rdh5 Retreg1 RGD1564906 Rida Rnase4 Rnd2 Rnls Rpl18 Rpl32 Rpl39 Rps10 Rps8
Rrp7a S100b Sar1b Sat2 Sdc2 Sds Selenbp1 Selenop Selenow Sephs2 Serpina10 Serpina11 Serpina3c Slc10a1 Slc22a1 Slc22a7 Slc27a2 Slc37a4 Slc38a4 Slc6a13 Slco2b1 Smad5 Snrnp25 Snrpel1 Sod1
Sparc Spp2 St3gal6 Stard10 Stat3 Stmp1 Sult1b1 SULT1C1 Tbca Tgoln2 Timm8a1 Tmbim6 Tmem176a Tmem205 Tmem256 Tmt1a Tnf Tram1 Trap1 Trappc6a Trim28 Trnt1 Txn1 Txnip Ube2f
Ubl4a Ugt2b15 Unc5a Upb1 Urah Use1 Uxt Vps29 Vps33b Vps51 Vtn Wbp1l Wfdc2 Xirp1 Ypel3 Zp3

Down-regulated or lower (284):
Aadat, Abcb11, Abcc6, Acadm, Acly, Acsl1, Acsl5, Acss2, Acta2, Acy1, Adamts1, Adh1c, Adi1, Ahcy, Akr1a1, Akr1c14, Akr1d1, Akr7a3, Alas2, Alb, Aldh3a2, Amfr, Ankrd13c, Apoc1, Arap1,
Arf4, Asic3, Tat, Atf3, Atp13a1, Atp5f1d, Atp5mc1, Atp5mc3, Baat, Btg2, C10h5orf15, C17h6orf62-ps1, C1h19orf12, C1qbp, C1qc, C2, Canx, Cavin3, Cbs, Ccdc47, Cd74, Cdh1, Cdip1, Cebpa, Cfl1,
Chchd3, Chmp5, Cisd3, Clta, Cmpk1, Cmtr1, Comt, Copa, Copb2, Copz1, Cox5a, Cpeb4, Creld2, Csrp1, Cxcl12, Cycs, Cyp1a2, Cyp2c22, Cyp2c6, Cyp2e1, Cyp4f6, Cyp51, Decr1, Dnaja2, Dnajc3,
Dstn, Dusp3, Dynlt3, Echdc1, Eci3, Eif5, Ephx1, Etfb, Fabp1, Fads1, Fam120a, Fasn, Fdft1, Fgb, Fndc3a, Fos, G0s2, G6pc1, Gadd45a, Gamt, Gbe1, Gc, Gck, Gclc, Gdi2,
Glod5, Glul, Gsta3, Gucy1b2, H1f0, Hadhb, Hao2, Hbs1l, Hhex, Hmgcr, Hmgcs1, Hnrnpk, Hnrnpm, Hrg, Hsd17b12, HSD3B, Hspa5, Hspa8, Hspb8, Hspe1, Ibsp, Icam1, Id2, Ier2, Igfbp3,
Insig2, Irak1, Irf2bpl, Jun, Kdelr2, Kgd4, Pnp, Lamtor2, Ldha, Ldhal1, LOC100125365, LOC685548, Lrp1, Ltbp4, Manf, Map2k5, Mdh2, Me1, Minpp1, Mogs, Mrfap1, Msmo1, Mtarc1, Mvd, Myh9,
Ndel1, Nedd4, Nfe2l2, Nherf1, Nipsnap3a, Nlgn2, Nqo1, Nr1h3, Nr1h4, Nsdhl, Oaf, Oas1k, Ola1, Osgin1, Pah, Pcbp1, Pdcd2, Pdcd6ip, Pdia3, Pdia4, Pecr, Pemt, Pgap6, Pgk1, Phb2,
Phlda3, Pigr, Plin3, Pmvk, Pnrc1, Popdc2, Ppa1, Prdx1, Prodh2, Prph, Psma1, Psma5, Psmb4, Psmc2, Psme2, Psmg1, Pts, Qprt, Rack1, Rad23b, Rbp1, Rcbtb2, Rdh10, Reep6, Retsat,
RGD1561181, RGD1565157, Rnf10, Rpl10, Rpl10a, Rpl12, Rpl6, Rps11, Rps15, Rps17, Rps19, Rps20, Rps6, Rpsa, Rrbp1, RT1-Da, Samm50, Sc5d, Scarb1, Sccpdh, Sdf2l1, Sec11a, Sec23b, Selenof, Serf2,
Serp1, Serpina3m, Serpina3n, Serpind1, Serping1, Shmt2, Sigmar1, Slc16a1, Slc19a2, Slc22a18, Slc25a25, Slc25a3, Slc25a30, Slc38a2, Slc38a3, Slc39a4, Smpd1, Snw1, Srd5a1, Ssr2, Ssr3, Ssx2ip, Sult1e1, Sult2a1, Sumo3,
Sypl1, Tacr1, Tars1, Tent2, Tfrc, Tmed10, Tmed2, Tmed7, Tmed9, Tmem254, Tmem97, Tmub1, Tpt1, Trappc13, Tsc22d1, Tspan12, Tst, Ttn, Tubb4b, Txndc15, Ubqln1, Ufsp2, Ugdh, UGT1A6, Uqcrc2,
Uqcrh, Urod, Usp18, Vegfa, Vkorc1, Wbp2, Ybx3, Zfp36, Zfp36l1

Set: Azathioprine-20 mg/kg in Corn Oil-Rat-Liver-3d
